methanthelinium bromide-6254
Homo sapiens, Harmonizome dataset CMAP Signatures of Differentially Expressed Genes for Small Molecules

Set type: small molecule perturbation
Association: gene-small molecule associations by differential expression of gene following small molecule perturbation
Measurement: gene expression by microarray

Increased expression (98):
MYOF, KRT24, TLE2, AKR7A3, ISG15, DDX11, DEPDC5, SNCA, KAT8, PLCB1, BMP4, DMBT1, IL1RAPL2, FOXN2, MAST3, MECP2, GMEB1, GJA4, CD82, CRISP1, AVL9, VPS39, ADAM23, BAAT, RPL18,
ALS2CL, AKR1C2, ZNF675, H2BC15, CD4, NR2C1, LYL1, PLSCR3, IFI6, QKI, ATP2A3, ZNF710, COQ7, RNPEPL1, PATJ, SFTPB, IRF9, CRELD1, LMBR1L, AKR1C1, CRYBB2P1, PI4K2A, KIAA0930, CDC42EP4, ADAM22,
ARL3, COL7A1, KLF6, BIN1, ZNF609, PPP2R5C, TOM1, ODAD2, MID1, ROCK2, TLN2, KLK5, ERMAP, PIK3IP1, SLC9A5, IFITM1, H4C1, CHKB, TAOK1, CACNB1, HPCA, ATF3, SLC16A10, LSM14B, ZNF771,
ZNF423, CTTN, TNFRSF8, MAPRE3, SPART, TMEM259, FBXO9, SMTN, PHLDB1, STAM2, CYLD, CNNM2, FHL1, UBE3A, AHDC1, IFIT1, CNKSR2, CTDP1, ZFTRAF1, AHCYL2, IL27RA, SPPL2B, ZNF510

Decreased expression (94):
- ABCC6 (ATP binding cassette subfamily C member 6)
- ASPHD1 (aspartate beta-hydroxylase domain containing 1)
- MTCL1 (microtubule crosslinking factor 1)
- ARMC6 (armadillo repeat containing 6)
- MYL12A (myosin light chain 12A)
- H1-2 (H1.2 linker histone, cluster member)
- PCSK7 (proprotein convertase subtilisin/kexin type 7)
- F3 (coagulation factor III, tissue factor)
- H2AC11 (H2A clustered histone 11)
- ULBP2 (UL16 binding protein 2)
- LOC642236
- ITPKC (inositol-trisphosphate 3-kinase C)
- LZTR1 (leucine zipper like post translational regulator 1)
- TNKS2 (tankyrase 2)
- IMPACT (impact RWD domain protein)
- ABCA11P (ATP binding cassette subfamily A member 11, pseudogene)
- HTRA1 (HtrA serine peptidase 1)
- CPAP (centrosome assembly and centriole elongation protein)
- RNF126P1 (ring finger protein 126 pseudogene 1)
- FAAP24 (FA core complex associated protein 24)
- BAX (BCL2 associated X, apoptosis regulator)
- GNB1L (G protein subunit beta 1 like)
- CASZ1 (castor zinc finger 1)
- ASCC2 (activating signal cointegrator 1 complex subunit 2)
- FLCN (folliculin)
- S100A6 (S100 calcium binding protein A6)
- OPA3 (outer mitochondrial membrane lipid metabolism regulator OPA3)
- CBX4 (chromobox 4)
- CCDC85C (coiled-coil domain containing 85C)
- IFT81 (intraflagellar transport 81)
- RP2 (RP2 activator of ARL3 GTPase)
- ZNF652 (zinc finger protein 652)
- TPCN1 (two pore segment channel 1)
- GADD45G (growth arrest and DNA damage inducible gamma)
- DENND4C (DENN domain containing 4C)
- VEGFC (vascular endothelial growth factor C)
- GINS4 (GINS complex subunit 4)
- APH1B (aph-1B gamma-secretase subunit)
- ASB9 (ankyrin repeat and SOCS box containing 9)
- PDGFRL (platelet derived growth factor receptor like)
- CWF19L1 (CWF19 like cell cycle control factor 1)
- MYO1E (myosin IE)
- LRP5 (LDL receptor related protein 5)
- ALG12 (ALG12 alpha-1,6-mannosyltransferase)
- LOC100272216
- GUSBP3 (GUSB pseudogene 3)
- GNL1 (G protein nucleolar 1)
- NT5C (5', 3'-nucleotidase, cytosolic)
- COL9A2 (collagen type IX alpha 2 chain)
- NR2C2 (nuclear receptor subfamily 2 group C member 2)
- PTTG3P (pituitary tumor-transforming 3, pseudogene)
- ZNF280D (zinc finger protein 280D)
- KMT5A (lysine methyltransferase 5A)
- TIMM50 (translocase of inner mitochondrial membrane 50)
- F8 (coagulation factor VIII)
- H2AC8 (H2A clustered histone 8)
- ITGA6 (integrin subunit alpha 6)
- RBL1 (RB transcriptional corepressor like 1)
- USP36 (ubiquitin specific peptidase 36)
- SND1-IT1 (SND1 intronic transcript 1)
- MITF (melanocyte inducing transcription factor)
- CEMIP2 (cell migration inducing hyaluronidase 2)
- HIRA (histone cell cycle regulator)
- SEC61A2 (SEC61 translocon subunit alpha 2)
- PRRG1 (proline rich and Gla domain 1)
- NPY5R (neuropeptide Y receptor Y5)
- TSPAN14 (tetraspanin 14)
- FRAT1 (FRAT regulator of Wnt signaling pathway 1)
- PILRB (paired immunoglobin like type 2 receptor beta)
- NBEAL2 (neurobeachin like 2)
- RINT1 (RAD50 interactor 1)
- ATM (ATM serine/threonine kinase)
- LRRC49 (leucine rich repeat containing 49)
- PLAA (phospholipase A2 activating protein)
- CNNM4 (cyclin and CBS domain divalent metal cation transport mediator 4)
- GJA1 (gap junction protein alpha 1)
- COL4A5 (collagen type IV alpha 5 chain)
- AGBL5 (AGBL carboxypeptidase 5)
- ZNF721 (zinc finger protein 721)
- GALK1 (galactokinase 1)
- DDX54 (DEAD-box helicase 54)
- LRP3 (LDL receptor related protein 3)
- CENPQ (centromere protein Q)
- LOC202181
- PMM1 (phosphomannomutase 1)
- GNG4 (G protein subunit gamma 4)
- ABLIM3 (actin binding LIM protein family member 3)
- CEP72 (centrosomal protein 72)
- C11orf71 (chromosome 11 open reading frame 71)
- PKIG (cAMP-dependent protein kinase inhibitor gamma)
- SH2B2 (SH2B adaptor protein 2)
- DEPTOR (DEP domain containing MTOR interacting protein)
- ATP8B1 (ATPase phospholipid transporting 8B1)
- NPIPB15 (nuclear pore complex interacting protein family member B15)
